# CPC020 A549 6H-mebendazole-10.0

Organism: Homo sapiens
Source: Enrichr library LINCS L1000 Chem Pert
Set type: genes differentially expressed after treatment with a drug or compound
Resource: https://clue.io/

Up-regulated or higher (74):
ACTB, ADAM17, ALX3, AMACR, AMPD1, AMPD2, AP3S2, AQP1, ARHGAP25, ARHGAP33, ARHGAP35, ASGR2, ASIC2, ATP11A, ATP2B2, ATXN10, AURKA, BAIAP2, BHLHE40, BOP1, BZW1, CAP2, CASP1, CCKBR, CCND1,
CCR9, CDC40, CDK6, CERS4, CHCHD7, CLDN7, COL1A1, CRYGA, CRYGC, CTBP2, CUL3, CUL4B, CUL5, DDIT4, DLG1, EIF4E2, EN1, EXT1, FFAR2, FKBP8, FOXG1, FOXO1, FSTL3, FYN, GATA3,
GK2, HCG4, ITGB3, JPT2, KIF5C, KLF3-AS1, LHCGR, NKAPD1, NR2F6, PAGR1, PAX8, PNLIPRP2, PPIL2, RAB11B, RAE1, RAP1GAP, RARB, REX1BD, SH3BP5, SMYD3, ST3GAL6, SYK, TLR4, XBP1

Down-regulated or lower (89):
ABHD2, ACO2, AKTIP, ANAPC5, AOX1, AP1S1, ARHGDIA, ASB4, ATP1B1, ATP2A3, ATP6V0E1, ATP8B2, ATXN7L1, B3GALT1, BICD2, BRD3OS, CAD, CASKIN2, CHRNA2, CNOT4, DCAF8, DHX38, DICER1, DNAH17, DNAJC15,
DNMT1, DR1, DSP, DTNA, DYNLL1, EHBP1, ELAC2, ELK4, ELOVL6, ETF1, FAM234B, FERMT2, FGF14, FN1, GNRHR, GTF2E2, GYG2, HAVCR1, HBB, HSPA13, HUS1, ID4, IFNA2, IL13RA1, IL16,
ITGA2, ITGB3, ITGB4, KCNK7, KCTD14, KDM4A, KLHL9, KRIT1, LDHC, LSM14A, MARS1, MPP3, NFIB, NPR2, NUPR1, OGG1, PARD3, PCDHGA11, PLEKHA6, PPP2R3C, PPP2R5D, PPWD1, PTK2B, RAB3GAP1, RASA1,
RNF39, RNMT, RSU1, SCAMP4, SLC1A4, SRCAP, TBC1D31, TCEA2, TLE6, TM9SF1, TOX4, TRPM3, USP6NL, UTP25
